CADM3
Homo sapiens, Harmonizome dataset LINCS L1000 CMAP CRISPR Knockout Consensus Signatures

cell adhesion molecule 3. IGSF4B is a brain-specific protein related to the calcium-independent cell-cell adhesion molecules known as nectins (see PVRL3; MIM 607147) (Kakunaga et al., 2005 [PubMed 15741237]).[supplied by OMIM, Mar 2008] (NCBI Entrez Gene Database, 57863)

Link: https://ncbi.nlm.nih.gov/gene/57863
Set type: gene perturbation
Association: gene-gene associations by differential expression of gene A following perturbation of gene B
Measurement: gene expression by L1000 assay

Increased expression (249):
RPS4Y1, SPRED2, SPARCL1, HMGCS1, GNA11, SELENOP, EIF1AY, CSRP3, COL1A2, MGP, KDM5D, AKR1C3, IGFBP5, CLU, COLEC12, SPRY1, PLA2G2A, LOXL1, IMPA2, CFH, RBM3, CST3, LAMA4, BCHE, EFNB2,
SLC1A3, FIS1, COPS7A, TMT1A, COL6A2, CAV2, HERPUD1, FGFR3, HOPX, ALDH1A1, ABCC4, TFPI, VSIG4, AKR1C1, FGFR1, CPM, PRKAR2B, SETBP1, MECOM, TLR4, FXYD6, SLIT2, CD14, BMP4, RNASE1,
TMEM100, MS4A4A, DLK1, MS4A6A, CHKB, DIRAS3, COL3A1, SERPING1, KANK2, PLSCR4, FOXF1, FUCA1, TPSAB1, ALDH3A2, BAD, LRRC17, AKR1C2, TMEM230, EGLN3, CYB5A, HMGB1, DPT, MT1M, FSTL1, ANKRD10,
FBN2, EMP1, CAV1, C1R, MYO5C, ALDH1A2, TMEM267, HS3ST1, NMU, MAOA, RXRA, UAP1, CCND2, ZNF423, CP, NIPSNAP2, PTPRN2, F13A1, TSPAN6, NUDT11, FCGBP, CYP26B1, C1S, MYBPC1, TWIST1,
CDKN3, DES, CD34, SLC26A2, COMMD10, FCGRT, HSPB1, POLR2L, AKR1B10, ABCC3, SFTPB, PTP4A3, MAFB, AGR2, THBS4, EGR1, RGS5, IFT57, AQP4, CNR1, TYMS, SYBU, CEP55, LPAR1, COG5,
CD99, SLCO2B1, TNS3, DEPP1, SFTPA2, KIF20A, NAMPT, SELENOT, NRN1, SCNN1A, NOVA1, PBX1, RHOA, MALL, PBK, ME1, NPTX2, RBPMS, MLF1, PGC, CDKN2C, CYB5R3, COL6A3, CDC42, SERPINF1,
CD163, FBN1, PLTP, BCAP29, CD9, FLOT1, RBM47, MUC4, NDUFS4, TTN, PRDX4, SERPINE2, ABCD3, DRC9, ACYP1, TCF4, GLTP, TSPAN12, REEP1, HDHD5, GSTA4, FABP7, HPF1, TOMM22, PLCB1,
TMEM14A, TYRP1, SLPI, FOLR2, KHDRBS3, HSDL2, MFAP4, ID1, CA3, DLD, RBBP4, TRIOBP, DLGAP5, BTK, CD164, TLE2, RNF141, GNG10, CUTC, LTBP1, DMAC2L, DHRS2, RBX1, TIMP4, ITM2A,
ALDH2, RP2, SUB1, ITGB3BP, ADAM9, PRDX1, UCHL1, SEPTIN10, HEBP2, LAMC1, CFD, PTPN2, HMGB2, CARMIL1, KRAS, S100A4, MTUS1, FBXO11, MSX1, UBL3, BPGM, CRYL1, MAGEB2, MFHAS1, NDUFA3,
ECI2, KDELR3, EPS8, NDN, HMGB3, GLUL, PITX3, ATP1A2, TSPAN7, SCP2, DIO2, SDHAF3, MEG3, DCHS1, CLEC11A, GOLPH3L, ZSCAN18, IL18, TMEM106C, NR2F2, LSM4, MEOX2, ERLIN2, PLPP1

Decreased expression (249):
SLC5A6, XIC, HSPA1A, S100A8, RRS1, GNAS, CRABP1, CYP1B1, THBS1, DIO1, GREM1, MX1, HSPH1, LSM5, THBS2, HTRA1, GABRP, ALCAM, TACSTD2, ANXA1, SDC1, PLK1, PEG10, CXCL12, MYO1B,
ECM1, ADO, ISG15, SH3YL1, MFAP3L, SUPV3L1, WARS1, TARP, ELF5, PDZK1IP1, MYBL1, GPNMB, SCGB2A2, INHBA, AREG, CCL5, SLC6A14, CRABP2, MAT2A, AQP3, GPR137B, SPHK1, PPM1H, LGALS13, RRAGD,
LAMC2, ACAT2, ALB, IFIH1, TIMM22, CAST, KRT7, UPP1, KRT14, EPB41L4B, IFIT3, LCP1, CYP27B1, QPRT, OBSL1, CCN2, PLIN2, SERPINA5, SCUBE2, ZYX, FBP1, CTSW, CHD7, SELL, IFIT1,
COL10A1, CALB1, SLC7A5, IL32, LXN, ITGAV, EVI2A, PIK3CD, DDX3X, RPS27L, CEP15, S100A10, GOLGA8A, SLC20A1, PLAU, MARCKSL1, PUM3, TP53I3, DDX21, OASL, STK10, ADM, SLC38A1, CTSD, TFPI2,
LGALS3BP, FGF1, CDKN1A, IFI16, SLC18A1, DMTF1, RGS4, UBFD1, DAXX, UMOD, DNAJC12, GADD45A, SGK1, IKBKE, METRN, PAH, IL2RG, GOLGA8H, SLC3A2, FEZ1, SMC6, RNF167, TEX10, EGR2, GZMK,
KMO, RIGI, TNIP1, CEMIP, TFRC, DNAJB2, SLC39A8, TIPARP, ARNT2, HERC5, TGFB1, PBX3, SP100, PYCARD, PDCD4, EFHD1, GARS1, LUM, DIPK1A, SPOCK1, IFI44, SLC12A1, CD8A, LRRC8D, CLIC3,
SLC30A1, APOH, IL7R, CHFR, GBP1, PRKCA, LAMP3, CSRP2, LCK, RCAN1, MICB, EPCAM, OFD1, HBD, CYP4B1, HPD, GGCT, PARP8, SPOCK2, CRISP3, GLYAT, OAS3, PPIF, ATP6V1H, PIEZO1,
TSLIG3A, SDS, ATF3, CD36, CLC, NAV2, ERMP1, GLS, HAO2, PPBP, ESR1, TGFBI, SCGB2A1, COL7A1, MICAL2, SLCO4A1, NETO2, IFIT2, CTSC, DIAPH2, C4BPB, GRINA, RHBDF1, DOCK4, CD200,
PNMA8A, AZGP1, HACD2, TPP1, KCNS3, ACP5, AKT3, MYO1E, PTPRC, NGRN, CSK, VTCN1, RSAD2, EPS8L2, PHLDA1, LEFTY1, MAP1LC3B, SFRP1, LITAF, GNA15, PRAME, CAPN3, LAMP1, HOMER3, EGF,
ZRSR2, MMP7, TCN1, MDN1, COG7, USP9X, STAT1, OSBPL8, FYB1, NVL, SNAI2, SUPT5H, HGD, LTBP2, PTK2, HYAL1, MINPP1, TCIM, CYFIP2, IL1RN, CHD1L, GALNT3, PRP4K, ATIC
